Organism: Homo sapiens
Source: Harmonizome dataset Tahoe Therapeutics Tahoe 100M Perturbation Atlas
Set type: drug perturbation
Association: gene-drug perturbation associations by differential expression of gene following drug perturbation
Measurement: gene expression by RNA-seq

Increased expression (100):
- RBPJ (recombination signal binding protein for immunoglobulin kappa J region)
- GBE1 (1,4-alpha-glucan branching enzyme 1)
- NEBL (nebulette)
- SCD (stearoyl-CoA desaturase)
- UBR5 (ubiquitin protein ligase E3 component n-recognin 5)
- NPAS3 (neuronal PAS domain protein 3)
- EEF2 (eukaryotic translation elongation factor 2)
- P4HA1 (prolyl 4-hydroxylase subunit alpha 1)
- ERO1A (endoplasmic reticulum oxidoreductase 1 alpha)
- ZFP36L1 (ZFP36 like 1 zinc finger CCCH-type)
- ZNF292 (zinc finger protein 292)
- GNPDA1 (glucosamine-6-phosphate deaminase 1)
- CTNNA2 (catenin alpha 2)
- PABPC1 (poly(A) binding protein cytoplasmic 1)
- PFKFB4 (6-phosphofructo-2-kinase/fructose-2,6-biphosphatase 4)
- PRKDC (protein kinase, DNA-activated, catalytic subunit)
- FMNL2 (formin like 2)
- PIAS2 (protein inhibitor of activated STAT 2)
- HSP90AB1 (heat shock protein 90 alpha family class B member 1)
- HELZ (helicase with zinc finger)
- MACF1 (microtubule actin crosslinking factor 1)
- EGLN1 (egl-9 family hypoxia inducible factor 1)
- TTC28 (tetratricopeptide repeat domain 28)
- CABIN1 (calcineurin binding protein 1)
- ZNF638 (zinc finger protein 638)
- BNIP3L (BCL2 interacting protein 3 like)
- HNRNPU (heterogeneous nuclear ribonucleoprotein U)
- SLC2A3 (solute carrier family 2 member 3)
- KMT2C (lysine methyltransferase 2C)
- TANC2 (tetratricopeptide repeat, ankyrin repeat and coiled-coil containing 2)
- APLP2 (amyloid beta precursor like protein 2)
- PITPNC1 (phosphatidylinositol transfer protein cytoplasmic 1)
- PDK3 (pyruvate dehydrogenase kinase 3)
- SBF2 (SET binding factor 2)
- HS2ST1 (heparan sulfate 2-O-sulfotransferase 1)
- SLF1 (SMC5/6 complex localization factor 1)
- NUP58 (nucleoporin 58)
- TENM2 (teneurin transmembrane protein 2)
- HNRNPR (heterogeneous nuclear ribonucleoprotein R)
- IGF2BP3 (insulin like growth factor 2 mRNA binding protein 3)
- SMARCC1 (SWI/SNF related BAF chromatin remodeling complex subunit C1)
- SYNE2 (spectrin repeat containing nuclear envelope protein 2)
- ARFGEF3 (ARFGEF family member 3)
- CKAP5 (cytoskeleton associated protein 5)
- ASPH (aspartate beta-hydroxylase)
- ZMYM2 (zinc finger MYM-type containing 2)
- INSIG2 (insulin induced gene 2)
- REST (RE1 silencing transcription factor)
- PTK2 (protein tyrosine kinase 2)
- AKAP9 (A-kinase anchoring protein 9)
- EFNA5 (ephrin A5)
- ATRN (attractin)
- HSP90B1 (heat shock protein 90 beta family member 1)
- ZNF609 (zinc finger protein 609)
- LMNB1 (lamin B1)
- NGLY1 (N-glycanase 1)
- MSN (moesin)
- PHF21A (PHD finger protein 21A)
- XPO1 (exportin 1)
- AKAP13 (A-kinase anchoring protein 13)
- EPRS1 (glutamyl-prolyl-tRNA synthetase 1)
- CENPE (centromere protein E)
- CSDE1 (cold shock domain containing E1)
- GYS1 (glycogen synthase 1)
- TXNRD1 (thioredoxin reductase 1)
- DARS1 (aspartyl-tRNA synthetase 1)
- PRKRIP1 (PRKR interacting protein 1)
- PHIP (PHIP subunit of CUL4-Ring ligase complex)
- BPTF (bromodomain PHD finger transcription factor)
- HSP90AA1 (heat shock protein 90 alpha family class A member 1)
- WDPCP (WD repeat containing planar cell polarity effector)
- DST (dystonin)
- CHD7 (chromodomain helicase DNA binding protein 7)
- PTGES3 (prostaglandin E synthase 3)
- SPATS2 (spermatogenesis associated serine rich 2)
- RNMT (RNA guanine-7 methyltransferase)
- SRRM1 (serine and arginine repetitive matrix 1)
- NR5A2 (nuclear receptor subfamily 5 group A member 2)
- SUN1 (Sad1 and UNC84 domain containing 1)
- NR4A3 (nuclear receptor subfamily 4 group A member 3)
- MGAT5 (alpha-1,6-mannosylglycoprotein 6-beta-N-acetylglucosaminyltransferase)
- PTCH1 (patched 1)
- FLNA (filamin A)
- HILPDA (hypoxia inducible lipid droplet associated)
- NUMA1 (nuclear mitotic apparatus protein 1)
- SRRM2 (serine/arginine repetitive matrix 2)
- BRWD1 (bromodomain and WD repeat domain containing 1)
- WSB1 (WD repeat and SOCS box containing 1)
- DIXDC1 (DIX domain containing 1)
- PTEN (phosphatase and tensin homolog)
- PPFIA1 (PPFI scaffold protein A1)
- TBC1D9B (TBC1 domain family member 9B)
- TBCD (tubulin folding cofactor D)
- SMG1 (SMG1 nonsense mediated mRNA decay associated PI3K related kinase)
- FNBP4 (formin binding protein 4)
- TBC1D32 (TBC1 domain family member 32)
- BNIP3 (BCL2 interacting protein 3)
- AGAP1 (ArfGAP with GTPase domain, ankyrin repeat and PH domain 1)
- EIF4B (eukaryotic translation initiation factor 4B)
- CENPF (centromere protein F)

Decreased expression (100):
ERBB4, STAT1, SEMA3D, ACTG1, RPLP1, RIGI, CADM2, RPS8, SLIT2, PDE4D, JMJD1C, IFI6, RAD51B, ZFAND3, VCL, COL5A2, GAPDH, SHROOM3, RPL35A, ZNF608, NALF1, CELF2, PTMA, RPL37A, RPS13,
RPL31, HMGB1, TOX, CASK, RPLP2, RPS5, RPS25, DDX5, RPL38, EIF1, RPL23, RPL27A, MCTP1, RPL34, APBB2, NR2F1, RPS29, PNPT1, RPS19, RPS23, DNAH14, RPS24, TENM3, ADGRG6, TMSB10,
CTNNA3, RPL5, RPL9, RPL26, RPL37, RPS6, PLEKHB2, RPS14, MAPK8, MYL12A, RPS16, GNAS, RACK1, WAC, TPT1, RPL4, UBE2E2, RHEB, ISG15, PUM2, ZSWIM6, RPL12, RAN, RPL8, RPS3,
ZNFX1, RPS20, ZNF33A, PARP14, NID1, TMEM41B, RPL28, SOX5, TNPO1, RPS27, RBBP6, TJP1, RPL19, MED13, ATP11A, RAP1B, PMP22, GNB1, UQCRB, RPL27, SETX, ATP5F1B, RPL36A, HSPA5, RPS21

Gene set: Sodium Salicylate_C-33 A
Sodium Salicylate perturbation in C-33 A cell line (Tahoe Therapeutics)
